Organism: Homo sapiens
Source: Enrichr library RummaGEO DrugPerturbations 2025
Set type: genes differentially expressed after treatment with a drug or compound
Resource: https://rummageo.com/

Up-regulated or higher (891):
ABCA10, ABCA3, ABCA5, ABCD2, ABRACL, ABTB1, ABTB2, ACADS, ACADSB, ACAP2, ACCSL, ACKR1, ACOX1, ACP2, ACSS3, ACTA2, ACTN1, ADAM19, ADAM22, ADAM23, ADCY6, ADD1, ADGRL1, ADPRH, AFDN,
AHR, AHRR, AICDA, AJAP1, ALCAM, ALDH2, ALPK1, AMIGO1, AMPD3, ANGEL2, ANK1, ANKRD33B, ANKRD50, ANO10, ANO3, ANO5, ANTXR2, ANXA4, AOC1, AP4S1, APH1B, AQP9, ARF3, ARHGAP17, ARHGAP24,
ARHGAP26, ARHGAP31, ARHGAP6, ARHGAP9, ARHGEF11, ARHGEF17, ARHGEF28, ARHGEF3, ARID1B, ARMC8, ARMCX5-GPRASP2, ARMH3, ARPP19, ARRB1, ARSD, ARTN, ASB2, ASCC3, ASMTL, ASPH, ATF7, ATF7IP, ATG13, ATP1B1, ATP2B4,
ATP2C1, ATP5MC2, ATP6V0E1, BACC1, BAZ2B, BBOX1, BCAS3, BCL2L1, BCL9, BCL9L, BEND4, BEX2, BEX3, BEX4, BHLHE22, BIN1, BIRC2, BMF, BMPR2, C1D, C6orf120, CACNA1E, CACNB3, CALCOCO1, CALCRL,
CAMK1D, CAPN2, CARMIL1, CASP1, CASR, CASTOR2, CAVIN2, CBLN2, CCDC152, CCDC50, CCL22, CCL3, CCL3L1, CCND1, CCND2, CCR7, CCSER2, CD200, CD226, CD274, CD38, CD40, CD44, CD59, CD79A,
CD80, CD82, CD86, CD99L2, CDC37L1, CDC42SE1, CDK17, CDPF1, CDV3, CERS6, CES5A, CFLAR, CHD3, CHDH, CHIC1, CHL1, CHRM3, CHST7, CILK1, CIPC, CKAP4, CLEC2D, CLIC2, CLN3, CLN5,
CLVS1, CNBP, CNKSR3, CNN3, CNTN5, CNTNAP4, COL22A1, COMMD3-BMI1, COPZ1, CORO1B, CPEB3, CPEB4, CPXM1, CREBL2, CREBRF, CRIM1, CRYBG1, CRYZ, CSAG1, CSNK1A1, CSNK1G3, CSRNP1, CSRNP2, CST3, CTAG2,
CTC1, CTDSP2, CTIF, CTNND1, CTSF, CTSH, CTSO, CTSS, CTTN, CYB561A3, CYB5R2, CYLD, CYS1, DAAM1, DACT1, DAGLA, DAPK1, DBR1, DCAF8, DCAF8L1, DCHS2, DCUN1D1, DDO, DENND2B, DENND3,
DENND4A, DEPP1, DGKI, DGLUCY, DHX58, DIP2B, DLGAP1, DLGAP4, DMD, DNAAF9, DPYD, DRAM1, DSE, DTX3, DTX4, DUSP10, DUSP22, DUSP4, DUSP5, DYNLL1, DYRK1B, EBI3, ECHDC2, EDIL3, EGFL6,
EHBP1, EHD3, EIF2AK3, EIF3C, EIF4G2, ELAC2, ELAVL2, ELF3, ELOA, EMP2, ENPP2, EPHA3, EPHB1, EPS15, EPS8, ETV6, EVC, EXPH5, EZR, F13A1, FAABTP, FAM120B, FAM133A, FAM13B, FAM169A,
FAM171B, FAM9B, FAM9C, FANCL, FASN, FAT1, FBN1, FBXW4, FCER2, FCRLA, FGR, FIG4, FKBP10, FLRT3, FLVCR2, FMNL3, FNDC3B, FOCAD, FOXO3, FOXO3B, FOXO4, FOXP2, FRMD6, FRMPD2, FSCN1,
FSD1L, FSIP2, FSTL5, FYCO1, GABARAP, GABRA3, GADD45A, GALNT15, GBP1, GBP4, GBP6, GCGR, GDF11, GHR, GIPC1, GNS, GORAB, GPD2, GPHN, GPR132, GPR137B, GPR153, GPRASP2, GRAMD1B, GRIA3,
GRK3, GSK3B, GSN, GSPT2, H1-10, H2BC4, HACD4, HAPLN3, HBE1, HCLS1, HDAC11, HDGFL1, HDGFL3, HEBP2, HELB, HERC6, HERPUD1, HIVEP1, HLA-DMA, HLA-DMB, HLF, HMCES, HNF1B, HNRNPLL, HOOK1,
HS6ST3, HTR1F, HTR2C, ICAM1, IDS, IER3, IER5, IFIT5, IGF2R, IGSF3, IKBKB, IKZF3, IL17RB, IL1R2, IL21R, IL2RA, IL3RA, IL6ST, IL7, ILDR1, INPP1, INPP4A, INPP4B, INPP5K, INTS6,
IPCEF1, IQCE, IRAK4, IRF4, IRF5, IRGQ, ISCU, ITGA1, ITGA5, ITGAM, ITGB1, ITGB5, ITGB8, ITPK1, ITPR1, JADE2, JADE3, JAK2, JCHAIN, JRK, JUN, JUP, KALRN, KANSL1L, KATNIP,
KCNC4, KCND2, KCNIP2, KCNK1, KCNK5, KCNMA1, KCNQ1, KCNQ5, KCTD15, KDM4C, KIF1C, KIFAP3, KL, KLC3, KLF13, KLF7, KLF8, KLHL24, KLHL9, KPNA3, KRABD5, KYNU, LAMP5, LAPTM5, LARGE1,
LARP6, LATS1, LDB2, LDLRAD4, LEPROT, LGALS3BP, LIN7A, LIPN, LITAF, LLGL1, LMO3, LOC102724428, LRCH1, LRCH2, LRP10, LRP3, LRRC1, LRRC49, LRRTM4, LTBP3, LTBP4, LUZP4, LY75-CD302, LYN, LZTS1,
MAB21L3, MACC1, MACO1, MAGEA1, MAGEA12, MAGEA3, MAGEA6, MAGEA9B, MAGEC1, MAGEC2, MALRD1, MAML2, MANEA, MAP2K4, MAP3K14, MAP3K4, MAP3K5, MAP4K1, MAP9, MARCHF8, MARCKS, MARVELD1, MARVELD2, MAT1A, MAT2A,
MAT2B, MAU2, MBNL3, MBOAT2, MCL1, MCOLN2, MCRIP1, MDM2, MEI4, MFGE8, MFN1, MFSD1, MGLL, MGST3, MID1IP1, MINK1, MINPP1, MLLT3, MMAB, MMP16, MOB3B, MOCS1, MOGAT3, MON2, MORC4,
MPP3, MPRIP, MPZ, MROH9, MRTFA, MT2A, MTA3, MTURN, MVP, MXD4, MYG1, MYO1E, MYO3B, MYRF, N4BP2L2, NACC2, NAP1L2, NAV2, NBEA, NBR1, NCALD, NCF2, NCKAP1L, NCKAP5L, NCOA1,
NEBL, NECAB1, NECAP2, NEDD4L, NEDD9, NFKB1, NFKBIA, NFKBIZ, NHSL3, NIBAN1, NLRP1, NLRP5, NMNAT3, NOL4, NOL4L, NR1D2, NR3C1, NR6A1, NT5DC1, NTN1, NTRK2, NUP88, OGFRL1, OR2V1, OR51B4,
ORMDL3, OSTM1, OTOGL, OTUD5, OXTR, P2RY10, P2RY8, PACS1, PADI2, PAFAH1B1, PARD3, PARP12, PARP14, PARP9, PASD1, PAX9, PBX3, PBXIP1, PCBP2, PCDH18, PCDH20, PCDHA4, PCDHB3, PCDHGA5, PCDHGB4,
PCGF2, PCGF3, PCMTD1, PCSK7, PCTP, PDCD1LG2, PDE4D, PDGFRB, PEA15, PEX5L, PFDN5, PFN2, PGGHG, PHF1, PHF11, PHLDA3, PHLPP2, PHYHD1, PIEZO2, PIGR, PIK3CA, PIK3R3, PIK3R5, PIM2, PITPNA,
PITPNC1, PKHD1L1, PLA1A, PLAAT3, PLCB1, PLCL1, PLEK, PLEKHG3, PLEKHG6, PLOD2, PLS3, PLXNA1, PLXNB1, PLXNB2, PMEPA1, PNKD, PNPLA4, POF1B, POTEM, POU2AF3, POU2F3, POU3F1, PPFIBP2, PPHLN1, PPM1A,
PPM1H, PPP1R13B, PPP1R9B, PPP4R3C, PRDM1, PRICKLE2, PRKCA, PRKCB, PRKCSH, PRKG1, PRL, PRR13, PRRT3, PRSS51, PSEN1, PTK2B, PTK7, PTMS, PTPN1, PTPN14, PTPRJ, PTPRM, PTPRS, QPRT, RAB21,
RAB5B, RAB9A, RABEP1, RANBP6, RASGRP1, RASGRP3, RASSF4, RASSF6, RB1, RBFOX1, RBMS3, RCN1, RCSD1, RFFL, RFTN1, RFX3, RHOQ, RIC1, RIMBP2, RIPOR2, RNASE12, RND3, RNF146, RNF19B, RNF43,
ROBO1, ROBO2, RPL22L1, RPS27L, RRAGA, RRM2B, RUNX3, RYK, S100A11, S100A6, S1PR1, SAMD12, SCAF8, SCARB2, SCGB1D1, SCO1, SELENOM, SELENOT, SEMA4B, SENP5, SENP6, SEPHS2, SEPTIN1, SERINC2, SERPINB10,
SESN1, SGCB, SGMS1, SH3BGRL, SH3KBP1, SH3TC1, SHROOM3, SIDT1, SIDT2, SIK2, SINHCAF, SKIL, SLAMF1, SLC1A1, SLC24A1, SLC25A21, SLC35D2, SLC43A2, SLC61A1, SLCO5A1, SLFN12L, SLFN13, SLFN5, SMAD3, SMARCA2,
SMARCC2, SMARCD1, SMCR8, SMIM3, SNCAIP, SNN, SNTB1, SNX11, SNX29, SNX33, SOCS3, SORT1, SOS1, SOX13, SOX18, SOX4, SP100, SPATS2, SPIN3, SPINT2, SPIRE1, SPRED2, SPRYD4, SREK1IP1, SRSF8,
SSH1, SSR3, SSX2, SSX2B, ST3GAL2, STAC3, STAT3, STAT5A, STAT6, STEAP2, STING1, STK4, STXBP5, SULF2, SYNE1, SYNPO, SYT12, SYT17, TARS3, TBC1D30, TBC1D4, TBL1X, TBX15, TCEAL9, TCF25,
TCF7L2, TENM3, TENT5A, TESPA1, TFDP2, TGFB1I1, TGOLN2, THNSL2, THY1, TIMP1, TIPARP, TLE4, TLN2, TMCC1, TMEM106B, TMEM119, TMEM123, TMEM140, TMEM176A, TMEM178B, TMT1A, TNFAIP2, TNFAIP3, TNFRSF8, TNFSF12,
TNFSF13, TNIK, TNIP1, TNIP2, TOM1L2, TP53, TP63, TPRG1L, TRAF1, TRAF3, TRANK1, TRIM13, TRIM22, TRIM52, TRIM55, TRIM71, TRIO, TRPV2, TSPAN11, TSPAN12, TSPAN18, TSPAN31, TSPAN33, TSPYL1, TSPYL4,
TTC14, TTLL7, TULP4, TXLNB, UBE2Z, UGT2B17, ULK2, UNC13D, USP43, UTS2, UTS2B, VAMP5, VANGL2, VASH2, VNN2, VPS35L, VPS53, VRK2, VTI1B, VWA8, WDR11, WDR19, WWTR1, XIRP2, YPEL3,
YPEL5, ZBED1, ZBTB24, ZBTB38, ZBTB4, ZBTB46, ZC3H12A, ZC3H12D, ZDHHC14, ZDHHC15, ZDHHC21, ZEB2, ZFHX3, ZFP30, ZFX, ZFYVE1, ZIM3, ZMAT3, ZNF124, ZNF148, ZNF175, ZNF197, ZNF208, ZNF219, ZNF253,
ZNF254, ZNF260, ZNF267, ZNF286A, ZNF322, ZNF33B, ZNF350, ZNF37A, ZNF385A, ZNF43, ZNF432, ZNF480, ZNF486, ZNF490, ZNF501, ZNF506, ZNF518B, ZNF532, ZNF611, ZNF615, ZNF621, ZNF626, ZNF629, ZNF638, ZNF641,
ZNF649, ZNF660, ZNF682, ZNF688, ZNF711, ZNF717, ZNF736, ZNF737, ZNF765, ZNF772, ZNF808, ZNF816, ZNF83, ZNF880, ZSCAN26, ZYG11A

Down-regulated or lower (1447):
AARS1, ABCA2, ABCB10, ABCB6, ABHD14B, ABL1, ABLIM1, ACAA2, ACACA, ACKR3, ACLY, ACOD1, ACSL3, ACSL4, ACSS2, ACTMAP, ACTR2, ACTR6, ACY1, ADAM10, ADAP2, ADCY8, ADD3, ADNP2, ADPRS,
AFF3, AFG3L2, AGPAT5, AGTPBP1, AHCTF1, AHCY, AIF1, AK2, AKAP17A, AKR1A1, AKR1B1, AKT3, ALDH18A1, ALDH6A1, ALDOC, ALG12, ALPK2, AMMECR1, AMOT, ANKRD13A, ANKRD13B, ANKRD27, ANKS6, ANLN, ANP32B,
ANP32E, ANXA5, AP1S3, APAF1, APBB1, APH1A, APOBEC3B, ARAP2, ARG2, ARHGAP11A, ARHGAP19, ARHGAP33, ARHGAP9, ARHGDIB, ARHGEF18, ARHGEF39, ARHGEF7, ARID3A, ARL4C, ARL6IP1, ARMC1, ARPC5L, ASAH1, ASCL1, ASF1B,
ASNS, ASPM, ASS1, ATAD2, ATAD3B, ATAD5, ATP13A3, ATP1A4, ATP1B3, ATP2A2, ATP5PD, ATP6V1A, ATP7A, AUH, AUNIP, AUP1, AURKA, AURKB, AUTS2, AVL9, B3GNT7, B4GALT1, B4GALT2, BAG3, BAIAP2,
BANK1, BARD1, BASP1, BAZ1B, BCAS1, BCL2L12, BCL7A, BET1L, BICD2, BIRC5, BLM, BLMH, BLTP3B, BORA, BPNT2, BRAT1, BRCA1, BRCA2, BRI3BP, BRIP1, BTG3, BUB1, BUB1B, BUB3, BUD13,
C12orf75, C16orf95, C19orf47, C1GALT1, C1orf21, C1orf35, C21orf58, C5, C9orf40, CAAP1, CABIN1, CADM1, CALM3, CALU, CAMK2D, CAMK4, CAMSAP1, CAND1, CANX, CARHSP1, CARMIL2, CASP3, CASP8, CAV1, CBFB,
CBX3, CCDC110, CCDC117, CCDC34, CCDC43, CCDC6, CCDC74A, CCL2, CCM2, CCNA2, CCNB1, CCNB2, CCND3, CCNE1, CCNE2, CCNF, CCR6, CCSAP, CCSER1, CCT8, CD109, CD22, CD300A, CD53, CD99,
CDC20, CDC23, CDC25A, CDC25B, CDC25C, CDC45, CDC6, CDC7, CDCA2, CDCA3, CDCA4, CDCA5, CDCA7, CDCA7L, CDCA8, CDK1, CDK16, CDK2, CDK5R1, CDK5RAP2, CDK6, CDK8, CDKN2C, CDKN2D, CDKN3,
CDON, CDT1, CELSR1, CENPA, CENPE, CENPF, CENPI, CENPK, CENPN, CENPO, CENPP, CENPU, CEP152, CEP20, CEP55, CEP57, CEP72, CERS2, CGAS, CHAF1A, CHAF1B, CHAMP1, CHD1L, CHEK1, CHEK2,
CHI3L2, CHMP7, CHPT1, CHRAC1, CHRNA5, CHST10, CHSY1, CHTF18, CIP2A, CISD2, CKAP2, CKAP2L, CKAP5, CKS1B, CKS2, CLDND1, CLEC1B, CLIC4, CLINT1, CLK3, CLN6, CLSPN, CLSTN1, CLTC, CNOT6L,
CNOT7, CNOT9, COASY, COLGALT1, COPB1, COPS2, COPS6, COQ5, COTL1, COX18, CPAP, CPNE1, CPSF1, CR1, CR2, CREB5, CREBZF, CREG1, CSE1L, CSGALNACT2, CTBS, CTDSPL2, CTNNAL1, CUL4A, CUTC,
CXCR4, CXXC1, CYP51A1, CYRIB, DAGLB, DARS2, DBF4, DCK, DCLRE1B, DCP2, DDHD2, DDIT3, DDX11, DDX39A, DDX39B, DDX41, DDX49, DDX50, DDX56, DEK, DENND1B, DEPDC1, DEPDC1B, DERL3, DFFA,
DGKD, DHCR24, DHCR7, DHDDS, DHFR, DHRS13, DHTKD1, DHX15, DHX32, DIABLO, DIAPH1, DIAPH3, DIPK2A, DLGAP5, DMAC2, DNA2, DNAJA3, DNAJB9, DNAJC3, DNAJC9, DNASE1L3, DNHD1, DNM1L, DNMT1, DOCK5,
DOCK6, DOLPP1, DONSON, DOT1L, DPCD, DPEP3, DPP4, DPY19L1, DPYSL4, DSCC1, DSG2, DSN1, DTL, DTX1, DUT, DVL1, DYM, DYNC2I2, E2F1, E2F2, E2F7, E2F8, ECI2, ECPAS, ECT2,
EDEM1, EEF1A1, EEIG1, EFNA5, EHMT1, EI24, EIF1AY, EIF2AK1, EIF2S2, EIF4A3, EIF4E, EIF4H, ELAPOR2, ELMO1, ELOVL7, EMC1, EME1, ENC1, ENTR1, EPAS1, EPB41, EPRS1, EPS15L1, ERAL1, ERC1,
ERCC5, ERCC6L, ERI1, ERI2, ERICH3, ERLIN1, ERN1, ERP44, ESYT1, ETV4, ETV5, EVI2A, EVL, EXO1, EXOSC2, EXOSC5, EZH2, FADS2, FAF1, FAM107B, FAM114A1, FAM120AOS, FAM216A, FAM24B, FAM3C,
FAM78A, FANCA, FANCB, FANCC, FANCD2, FANCG, FANCI, FARP1, FARSB, FASN, FASTKD4, FBXL18, FBXO34, FBXO42, FBXO45, FBXO5, FBXW11, FCMR, FDFT1, FDPS, FEN1, FGD2, FIGNL1, FKBP11, FLII,
FLT1, FLT3, FMNL2, FN3KRP, FOSL2, FOXM1, FOXN2, FOXO1, FOXRED2, FRMD4B, FUT8, FYN, FZR1, G2E3, G3BP1, G3BP2, GAA, GALE, GALK2, GALNT1, GALNT10, GALNT12, GALNT3, GANAB, GAPVD1,
GARS1, GAS2L3, GAS7, GDA, GET1, GGCT, GGH, GGPS1, GIMAP6, GINS1, GINS2, GINS3, GINS4, GJD3, GLCCI1, GLE1, GLO1, GLRX5, GM2A, GMNN, GNA13, GNAI3, GNB1, GNB2, GNE,
GNL3, GNPNAT1, GOLM1, GOLT1A, GOLT1B, GPAA1, GPCPD1, GPD1L, GPER1, GPM6A, GPR107, GPR157, GPR160, GPR18, GPR180, GPSM2, GPT2, GRAMD2B, GRAP2, GRK2, GRPEL1, GRPEL2, GSDME, GSR, GSTCD,
GTF2F2, GTF3A, GTF3C5, GTPBP1, GTSE1, GUSB, GZMK, H2AX, H2AZ1, H2BC11, H2BC15, H2BC18, H2BC21, H2BC26, H2BC4, H2BC5, H2BC9, HABP4, HACD3, HACL2, HADH, HASPIN, HAUS2, HAUS5, HAUS8,
HAVCR2, HAX1, HCK, HCN3, HDAC1, HDAC3, HDAC7, HDAC9, HDHD5, HDIP1, HECW2, HELLS, HJURP, HLA-DOB, HLTF, HMBS, HMGA1, HMGB2, HMGB3, HMGCR, HMGCS1, HMGN1, HMGN2, HMGXB3, HMGXB4,
HMMR, HNRNPC, HNRNPF, HNRNPL, HNRNPR, HOMER2, HOXB9, HP1BP3, HPGD, HPS3, HSD17B12, HSD17B4, HSD17B8, HSP90AB1, HSP90B1, HSPA13, HSPA4L, HSPA5, HSPA9, HSPD1, HTR3A, HTR6, HTRA1, IARS1, ICA1,
ICAM2, ID3, IDH2, IDH3A, IDH3B, IDI1, IER3IP1, IFI30, IFI44, IGF1, IGF1R, IGF2BP2, IGF2BP3, IKZF1, IL12RB1, IL13RA1, IL16, IL18R1, IL2RB, IL5RA, ILF3, IMPA2, IMPDH2, INCENP, INF2,
ING1, INPP5A, INSIG2, INTS1, INTS10, INTS13, IPO5, IPO7, IPO9, IPPK, IQGAP2, IQGAP3, IRAK1, IRF2BP2, IRF7, IRF8, ITGA4, ITGB2, ITGB3, ITPRID2, ITPRIPL1, IVNS1ABP, JAG1, JAK1, JMJD6,
JPT2, JSRP1, KBTBD2, KCNAB2, KCTD12, KCTD5, KCTD9, KDM5D, KIAA1958, KIF11, KIF14, KIF15, KIF18A, KIF18B, KIF20A, KIF20B, KIF21B, KIF22, KIF23, KIF24, KIF2C, KIF4A, KIFC1, KLF3, KLHL21,
KLHL23, KLHL36, KLHL7, KLHL8, KMT5A, KNTC1, KPNA2, KPNB1, KYAT1, LARP1, LARS1, LBR, LCK, LCP2, LDHB, LDLR, LDLRAD3, LDLRAP1, LGALS3, LGMN, LHX2, LILRA2, LILRB1, LIMK2, LIN54,
LMAN1, LMNB1, LMNB2, LNPK, LOC102724023, LOC102724560, LONP1, LONRF1, LPP, LRIG1, LRP11, LRP12, LRP8, LRPPRC, LRR1, LRRC58, LRRC59, LRRC8A, LRRCC1, LRRFIP2, LSM4, LUC7L2, LY9, LYL1, LYPLA1,
LYSMD3, MACIR, MACROD1, MACROH2A1, MAD2L1, MAD2L2, MAFF, MANF, MAP3K13, MAP3K20, MAP3K21, MAP4K4, MAPRE1, MASTL, MAZ, MBD1, MCM10, MCM3, MCM4, MCM5, MCM6, MCM7, MCM8, MCMBP, MCTP1,
MCUB, MCUR1, MDH2, MED13L, MEF2A, MELK, METAP1, METTL9, MEX3C, MGAT4A, MGAT5, MIB1, MICB, MIMS1, MIOS, MIURF, MKI67, MLST8, MLXIPL, MMAB, MMS19, MMUT, MND1, MNMIP1, MNX1,
MORF4L2, MOXD1, MPHOSPH9, MPV17, MRGBP, MRPL17, MRPS27, MSH2, MSH5, MSH6, MSMO1, MTDH, MTFR1, MTHFD1, MTHFD1L, MTHFD2, MTHFR, MTPN, MTREX, MTUS1, MUSK, MVD, MVK, MXD3, MYBL2,
MYC, MYLIP, MYO18A, MYO19, MYO1D, MYO1F, MZB1, MZT1, N4BP2, NAA15, NAA50, NAB1, NAGLU, NAMPT, NANS, NAP1L1, NASP, NAT8, NCAPD2, NCAPD3, NCAPG, NCAPG2, NCAPH, NCKIPSD, NCS1,
NDC1, NDC80, NEIL3, NEK2, NEMP1, NETO1, NFATC1, NFATC2, NFIL3, NFXL1, NHSL1, NIPA1, NIPSNAP2, NLE1, NME1, NMT2, NOAZFP, NOC2L, NOLC1, NOM1, NONO, NPC2, NQO2, NRARP, NRAS,
NRDC, NRIP1, NRM, NRROS, NSD2, NSMCE3, NSMF, NSUN5, NT5C3A, NT5DC2, NT5DC3, NTAN1, NTAQ1, NUCB2, NUCKS1, NUDCD1, NUDCD3, NUDT4, NUDT8, NUF2, NUP107, NUP153, NUP155, NUP160, NUP188,
NUP205, NUP210, NUP58, NUP85, NUP93, NUSAP1, NXT1, ODF2, OGDH, OPN3, ORC3, ORC6, OSBPL11, OSGIN2, OSTC, OTULINL, OXCT1, P3H1, P4HB, PABPC1, PACSIN2, PAICS, PAIP2B, PALD1, PALM2AKAP2,
PAQR4, PARM1, PARP2, PARPBP, PBK, PCBP3, PCDHA6, PCDHB11, PCLAF, PCM1, PCNA, PCYT2, PDAP1, PDCL, PDE1C, PDIA3, PDIA4, PDIA5, PDIA6, PDIK1L, PDLIM1, PDXDC1, PDXK, PDXP, PDZD8,
PEG10, PELI1, PELO, PEX6, PGAM4, PGK1, PGRMC2, PHACTR1, PHF13, PHF19, PHF20, PHGDH, PHLPP1, PHTF2, PIEZO1, PIF1, PIGA, PIGS, PIGU, PIK3AP1, PIK3R1, PISD, PITHD1, PITPNM2, PKMYT1,
PKP4, PLAG1, PLCG2, PLEKHA4, PLEKHA7, PLEKHB2, PLEKHH3, PLIN2, PLK1, PLK4, PLP2, PLPPR2, PM20D2, PMAIP1, PMS2, PNKP, POC1A, POFUT1, POGLUT2, POGLUT3, POLA2, POLD1, POLD2, POLD3, POLE,
POLE3, POLGARF, POLH, POLK, POLR1E, POLR1F, POLR2D, POLR2H, POLR3D, PPIA, PPIF, PPIH, PPIL3, PPM1L, PPP1CC, PPP1R3B, PPP2R2C, PPP2R3B, PPP2R5D, PPP3CC, PPP4R3A, PPP6C, PPTC7, PPY, PRC1,
PRDM13, PRDX3, PREB, PRIM1, PRIM2, PRKCE, PRKCH, PRKD3, PRKDC, PRNP, PROC, PRPF38B, PRPF4, PRPS2, PRR11, PRRC1, PRXL2C, PSAT1, PSMA1, PSMA2, PSMA4, PSMB2, PSMD14, PTAFR, PTCH1,
PTGR2, PTPN22, PTPN7, PTTG1, PWP2, PYCR1, RAB14, RAB24, RAB27A, RAB31, RAB33B, RAB3D, RAB4A, RABGGTA, RABGGTB, RABL6, RACGAP1, RAD18, RAD21, RAD23A, RAD23B, RAD51, RAD51AP1, RAD54L, RAI1,
RALGPS2, RANBP1, RAP1GDS1, RAP2A, RASA3, RASSF1, RAVER2, RBBP4, RBBP7, RBBP8, RBFA, RBM14-RBM4, RBM15, RBPMS2, RC3H2, RCC1, RCC2, RCCD1, RDH11, RECQL4, REEP2, REEP4, REPS1, RERE, REXO5,
RFC2, RFC3, RFC4, RFC5, RFT1, RFWD3, RGS1, RGS19, RHNO1, RHOBTB2, RIOK3, RLF, RMI1, RMI2, RNASE1, RNF125, RNF130, RNF138, RNF168, RNF26, RNPS1, ROCK1, RPA3, RPL12, RPL39L,
RPN1, RPN2, RPP30, RPS24, RPS4Y1, RPSA2, RRAD, RRAGD, RRM1, RRM2, RRP1B, RSL1D1, RSL24D1, RTN3, RTN4, RUBCNL, RUMY1, RUMY2, RUMY3, RUNDC3B, S100PBP, SACK1D, SAE1, SAMSN1, SAP30,
SAPCD2, SARAF, SC5D, SCAI, SCD, SCIN, SCML1, SCOC, SCPEP1, SDCBP, SDHAF3, SEC13, SEC14L1, SEC23B, SEC24D, SEC61G, SEL1L3, SELL, SEMA4D, SEPHS1, SEPTIN3, SEPTIN7, SERBP1, SERPINB6, SET,
SF3B1, SF3B2, SFTPA2, SFXN1, SGO2, SGPP1, SGSM3, SH2D3C, SH3D19, SH3GLB2, SH3RF3, SHCBP1, SHISA8, SHMT2, SIAH1, SIGMAR1, SKA1, SKA3, SLAIN1, SLAMF6, SLBP, SLC15A4, SLC16A6, SLC16A7, SLC17A9,
SLC19A1, SLC1A4, SLC1A5, SLC25A10, SLC25A15, SLC25A17, SLC25A25, SLC25A30, SLC25A37, SLC25A4, SLC25A40, SLC25A5, SLC26A6, SLC27A3, SLC29A1, SLC31A1, SLC35D4, SLC37A2, SLC37A4, SLC38A5, SLC39A10, SLC39A14, SLC39A7, SLC39A8, SLC3A2,
SLC43A1, SLC4A7, SLC5A3, SLC71A2, SLC7A5, SLC9D1, SLCO4A1, SLF1, SLF2, SLK, SLPI, SMARCA4, SMARCC1, SMC1A, SMC4, SMCHD1, SMCO4, SMIM13, SMIM19, SMPD4, SMYD2, SND1, SNRNP48, SNRNP70, SNRPA,
SNRPA1, SNU13, SNX5, SNX8, SNX9, SOAT1, SP140, SPAG5, SPARC, SPART, SPC24, SPC25, SPCS2, SPDL1, SPIN4, SPON2, SPRED1, SPTBN2, SPTSSB, SQLE, SREBF1, SREBF2, SRP72, SRSF10, SRSF2,
SSR1, SSRP1, SSTR3, ST3GAL1, ST6GALNAC4, STARD13, STARD3NL, STARD4, STIL, STK17A, STK17B, STK26, STK39, STK40, STMN1, STOM, STRBP, STRN, STRN4, STS, STX17, STXBP1, SUMF2, SUMO2, SUN1,
SUPT16H, SURF4, SUSD3, SUV39H1, SUV39H2, SYDE2, SYNCRIP, SYPL1, TACC3, TAF5, TAF6, TAGAP, TANC1, TANK, TAPT1, TARS1, TBC1D14, TBC1D31, TBC1D9, TBCD, TBL1XR1, TBL2, TBXT, TCERG1, TCF19,
TCF7L1, TCOF1, TEC, TEDC2, TENT4A, TES, TEX30, TFDP1, TFRC, TGDS, TGFBR1, THEMIS2, THOC3, TICRR, TIMELESS, TK1, TKT, TLR10, TM9SF3, TM9SF4, TMC8, TMED10, TMED2, TMED4, TMEM106C,
TMEM109, TMEM154, TMEM156, TMEM209, TMEM245, TMEM263, TMEM38B, TMEM65, TMEM97, TMOD3, TMPO, TMPRSS3, TMTC4, TMX1, TMX3, TNFRSF10B, TNFRSF11A, TNFRSF1B, TNKS, TOMM20, TOMM70, TONSL, TOP2A, TOX2, TPBG,
TPD52, TPGS2, TPP2, TPX2, TRA2A, TRAIP, TRAM2, TRAP1, TREM1, TREML2, TRERF1, TRIB2, TRIB3, TRIM28, TRIP13, TRMU, TROAP, TRUB1, TSNARE1, TTC13, TTC39C, TTF1, TTK, TTLL12, TTR,
TTYH3, TUBA1B, TUBA4A, TUBB4A, TUBB4B, TUBG1, TUBGCP3, TWSG1, TXNIP, TXNRD1, TYMS, UAP1, UAP1L1, UBA2, UBA6, UBE2C, UBE2D2, UBE2T, UBL4A, UBR7, UBTD2, UCHL5, UCK2, UGT8, UHRF1,
UIMC1, UNC13B, UNC13C, UNG, UPF1, UQCRC1, UQCRH, USO1, USP1, USP14, USP28, USP32, USP37, USP9Y, UST, UTY, UXT, VAMP7, VAPA, VCL, VDAC1, VDAC2, VDAC3, VGLL4, VKORC1L1,
VPS35, VRK1, VSIG2, WDFY1, WDHD1, WDR3, WDR36, WDR45B, WDR5, WDR54, WDR62, WDR76, WDR90, WEE1, WHRN, WIPF1, WWC1, WWC3, XPO7, XPOT, XRN2, XYLT1, YARS1, YBX1, YME1L1,
YPEL2, YWHAG, YWHAH, ZBED2, ZBED4, ZBTB10, ZC4H2, ZCCHC14, ZDHHC20, ZDHHC4, ZGRF1, ZMIZ1, ZNF273, ZNF367, ZNF395, ZNF672, ZNF714, ZNF831, ZNRF2, ZNRF3, ZWILCH, ZWINT

Set: GSE135030 8 V 5 FLUDARABINE HUMAN
Study: GSE135030
